# BRD-K87081268

Organism: Homo sapiens
Source: Harmonizome dataset LINCS L1000 CMAP Chemical Perturbation Consensus Signatures
Set type: small molecule perturbation
Association: gene-small molecule associations by differential expression of gene following small molecule perturbation
Measurement: gene expression by L1000 assay

Increased expression (43):
- HS2ST1 (heparan sulfate 2-O-sulfotransferase 1)
- NFKBIB (NFKB inhibitor beta)
- PAICS (phosphoribosylaminoimidazole carboxylase and phosphoribosylaminoimidazolesuccinocarboxamide synthase)
- CRYBG2 (crystallin beta-gamma domain containing 2)
- EFNA4 (ephrin A4)
- ZNF516 (zinc finger protein 516)
- ADRA1B (adrenoceptor alpha 1B)
- WASHC4 (WASH complex subunit 4)
- PAX5 (paired box 5)
- PANX1 (pannexin 1)
- FBXO11 (F-box protein 11)
- PHLPP1 (PH domain and leucine rich repeat protein phosphatase 1)
- GAS1 (growth arrest specific 1)
- COX6A2 (cytochrome c oxidase subunit 6A2)
- GJA3 (gap junction protein alpha 3)
- MCOLN3 (mucolipin TRP cation channel 3)
- MARCO (macrophage receptor with collagenous structure)
- HCRT (hypocretin neuropeptide precursor)
- CYB5R2 (cytochrome b5 reductase 2)
- GPHN (gephyrin)
- WNT4 (Wnt family member 4)
- CNNM1 (cyclin and CBS domain divalent metal cation transport mediator 1)
- ZFY (zinc finger protein Y-linked)
- CADM1 (cell adhesion molecule 1)
- DGKQ (diacylglycerol kinase theta)
- SIK1 (salt inducible kinase 1)
- ENTREP1 (endosomal transmembrane epsin interactor 1)
- LRCH1 (leucine rich repeats and calponin homology domain containing 1)
- CDK3 (cyclin dependent kinase 3)
- KRT36 (keratin 36)
- PPP1CA (protein phosphatase 1 catalytic subunit alpha)
- REV3L (REV3 like, DNA directed polymerase zeta catalytic subunit)
- ATP2B3 (ATPase plasma membrane Ca2+ transporting 3)
- MAP2 (microtubule associated protein 2)
- RNH1 (ribonuclease/angiogenin inhibitor 1)
- KRT84 (keratin 84)
- ZCCHC4 (zinc finger CCHC-type containing 4)
- PRDX1 (peroxiredoxin 1)
- NME1 (NME/NM23 nucleoside diphosphate kinase 1)
- PLCG2 (phospholipase C gamma 2)
- CHEK1 (checkpoint kinase 1)
- ARHGAP44 (Rho GTPase activating protein 44)
- ITPR2 (inositol 1,4,5-trisphosphate receptor type 2)

Decreased expression (76):
- TLR4 (toll like receptor 4)
- NUDT7 (nudix hydrolase 7)
- ALG12 (ALG12 alpha-1,6-mannosyltransferase)
- SUZ12 (SUZ12 polycomb repressive complex 2 subunit)
- ADAM30 (ADAM metallopeptidase domain 30)
- DPEP1 (dipeptidase 1)
- TMEM212 (transmembrane protein 212)
- MYOG (myogenin)
- CCL25 (C-C motif chemokine ligand 25)
- SIRPG (signal regulatory protein gamma)
- SLC1A6 (solute carrier family 1 member 6)
- SSX3 (SSX family member 3)
- H1-6 (H1.6 linker histone, cluster member)
- DDO (D-aspartate oxidase)
- NKX6-1 (NK6 homeobox 1)
- NPHS1 (NPHS1 adhesion molecule, nephrin)
- CORO7 (coronin 7)
- ZAP70 (zeta chain of T cell receptor associated protein kinase 70)
- ZNF646 (zinc finger protein 646)
- GIMAP4 (GTPase, IMAP family member 4)
- CUBN (cubilin)
- GPR52 (G protein-coupled receptor 52)
- LCP2 (lymphocyte cytosolic protein 2)
- MUC13 (mucin 13, cell surface associated)
- SLC12A7 (solute carrier family 12 member 7)
- CST8 (cystatin 8)
- GABRR2 (gamma-aminobutyric acid type A receptor subunit rho2)
- RHOT1 (ras homolog family member T1)
- COG7 (component of oligomeric golgi complex 7)
- TFPI (tissue factor pathway inhibitor)
- FAM114A2 (family with sequence similarity 114 member A2)
- ACKR2 (atypical chemokine receptor 2)
- ZKSCAN3 (zinc finger with KRAB and SCAN domains 3)
- TFAP4 (transcription factor AP-4)
- GLRA2 (glycine receptor alpha 2)
- GJD2 (gap junction protein delta 2)
- CXCR3 (C-X-C motif chemokine receptor 3)
- CCR5 (C-C motif chemokine receptor 5)
- TAF6 (TATA-box binding protein associated factor 6)
- ADAMTS1 (ADAM metallopeptidase with thrombospondin type 1 motif 1)
- TMC5 (transmembrane channel like 5)
- PRKACG (protein kinase cAMP-activated catalytic subunit gamma)
- KLHL27 (kelch like family member 27)
- KEL (Kell metallo-endopeptidase (Kell blood group))
- MS4A5 (membrane spanning 4-domains A5)
- HTR6 (5-hydroxytryptamine receptor 6)
- ESR2 (estrogen receptor 2)
- CR1 (complement C3b/C4b receptor 1 (Knops blood group))
- MAGEC1 (MAGE family member C1)
- HOXB9 (homeobox B9)
- MADCAM1 (mucosal vascular addressin cell adhesion molecule 1)
- EDA (ectodysplasin A)
- RBMS3 (RNA binding motif single stranded interacting protein 3)
- CLCN1 (chloride voltage-gated channel 1)
- BRD7P3 (bromodomain containing 7 pseudogene 3)
- CD40LG (CD40 ligand)
- AQP2 (aquaporin 2)
- SELPLG (selectin P ligand)
- IGF2BP1 (insulin like growth factor 2 mRNA binding protein 1)
- NECAB2 (N-terminal EF-hand calcium binding protein 2)
- ARHGAP24 (Rho GTPase activating protein 24)
- MAP2K7 (mitogen-activated protein kinase kinase 7)
- TAAR3P (trace amine associated receptor 3, pseudogene)
- HDAC9 (histone deacetylase 9)
- RBPJL (recombination signal binding protein for immunoglobulin kappa J region like)
- CCDC30 (coiled-coil domain containing 30)
- CXCR6 (C-X-C motif chemokine receptor 6)
- PGGHG (protein-glucosylgalactosylhydroxylysine glucosidase)
- GPR65 (G protein-coupled receptor 65)
- PLAAT4 (phospholipase A and acyltransferase 4)
- ADD3 (adducin 3)
- ETV1 (ETS variant transcription factor 1)
- LRP2 (LDL receptor related protein 2)
- TIMM50 (translocase of inner mitochondrial membrane 50)
- CD101 (CD101 molecule)
- CD3D (CD3 delta subunit of T-cell receptor complex)
